Organism: Homo sapiens
Source: Harmonizome dataset NIBR DRUG-seq U2OS MoA Box Gene Expression Profiles
Set type: drug perturbation
Association: gene-drug perturbation associations by differential expression of gene following drug perturbation
Measurement: gene expression by RNA-seq

Increased expression (6):
- RPL31 (ribosomal protein L31)
- MCM4 (minichromosome maintenance complex component 4)
- RPS14 (ribosomal protein S14)
- C19orf33 (chromosome 19 open reading frame 33)
- RPLP2 (ribosomal protein lateral stalk subunit P2)
- TMSB10 (thymosin beta 10)

Decreased expression (1):
PMEPA1

Gene set: AD-10-TH32_0.01uM
Dose=0.01uM, (R)-5-(6-cyclohexyl-1-(hydroxyamino)-1-oxohexan-3-yl)-1,2,4-oxadiazole-3-carboxamide, Inhibitor of the BMP1/TLL1/TLL2 family of Proteases targeting BMP1 (Novartis, 9818682)
Link: https://pubchem.ncbi.nlm.nih.gov/compound/9818682
